Organism: Homo sapiens
Source: Enrichr library LINCS L1000 Chem Pert
Set type: genes differentially expressed after treatment with a drug or compound
Resource: https://clue.io/

Up-regulated or higher (97):
- ABR (ABR activator of RhoGEF and GTPase)
- ACOX3 (acyl-CoA oxidase 3, pristanoyl)
- ADH5 (alcohol dehydrogenase 5 (class III), chi polypeptide)
- ADIPOR2 (adiponectin receptor 2)
- ADSL (adenylosuccinate lyase)
- AK2 (adenylate kinase 2)
- ALDH3A2 (aldehyde dehydrogenase 3 family member A2)
- ALPK1 (alpha kinase 1)
- AMHR2 (anti-Mullerian hormone receptor type 2)
- ANKRD12 (ankyrin repeat domain 12)
- APEH (acylaminoacyl-peptide hydrolase)
- ARFGAP1 (ARF GTPase activating protein 1)
- ATP2C1 (ATPase secretory pathway Ca2+ transporting 1)
- B9D2 (B9 domain containing 2)
- BAX (BCL2 associated X, apoptosis regulator)
- BNC2 (basonuclin zinc finger protein 2)
- BRD3OS (BRD3 opposite strand)
- BTF3P11 (basic transcription factor 3 pseudogene 11)
- C5 (complement C5)
- CASP6 (caspase 6)
- CAV2 (caveolin 2)
- CBLL1 (Cbl proto-oncogene like 1)
- CCDC144A (coiled-coil domain containing 144A)
- CCKAR (cholecystokinin A receptor)
- CCL2 (C-C motif chemokine ligand 2)
- CCL25 (C-C motif chemokine ligand 25)
- CCR9 (C-C motif chemokine receptor 9)
- CD209 (CD209 molecule)
- CD47 (CD47 molecule)
- CD81 (CD81 molecule)
- CDC14A (cell division cycle 14A)
- CDH3 (cadherin 3)
- CEP72 (centrosomal protein 72)
- CEP76 (centrosomal protein 76)
- CHRNG (cholinergic receptor nicotinic gamma subunit)
- CLEC11A (C-type lectin domain containing 11A)
- CLN3 (CLN3 lysosomal/endosomal transmembrane protein, battenin)
- COPS8 (COP9 signalosome subunit 8)
- CPD (carboxypeptidase D)
- CRBN (cereblon)
- CTSB (cathepsin B)
- CYP4A11 (cytochrome P450 family 4 subfamily A member 11)
- DCAF11 (DDB1 and CUL4 associated factor 11)
- DDX18 (DEAD-box helicase 18)
- DNAJC6 (DnaJ heat shock protein family (Hsp40) member C6)
- DNMT3L (DNA methyltransferase 3 like)
- DTL (denticleless E3 ubiquitin protein ligase adapter)
- EDA (ectodysplasin A)
- EMG1 (EMG1 N1-specific pseudouridine methyltransferase)
- EP300 (EP300 lysine acetyltransferase)
- EPN2 (epsin 2)
- ERGIC3 (ERGIC and golgi 3)
- ERLIN1 (ER lipid raft associated 1)
- ETV2 (ETS variant transcription factor 2)
- GATA1 (GATA binding protein 1)
- GFI1 (growth factor independent 1 transcriptional repressor)
- GUF1 (GTP binding elongation factor GUF1)
- GYS1 (glycogen synthase 1)
- HOXA10 (homeobox A10)
- HUS1 (HUS1 checkpoint clamp component)
- ICAM3 (intercellular adhesion molecule 3)
- IDUA (alpha-L-iduronidase)
- IGLV6-57 (immunoglobulin lambda variable 6-57)
- IL17RC (interleukin 17 receptor C)
- INPP5D (inositol polyphosphate-5-phosphatase D)
- IPO9 (importin 9)
- ITGB5 (integrin subunit beta 5)
- JPT2 (Jupiter microtubule associated homolog 2)
- MAIP1 (matrix AAA peptidase interacting protein 1)
- MAP2K2 (mitogen-activated protein kinase kinase 2)
- MARS1 (methionyl-tRNA synthetase 1)
- MBNL1 (muscleblind like splicing regulator 1)
- MEIS3P1 (Meis homeobox 3 pseudogene 1)
- MPC2 (mitochondrial pyruvate carrier 2)
- MTMR7 (myotubularin related protein 7)
- NBR1 (NBR1 autophagy cargo receptor)
- NCR3 (natural cytotoxicity triggering receptor 3)
- OR10J1 (olfactory receptor family 10 subfamily J member 1)
- PCLAF (PCNA clamp associated factor)
- PGAM1 (phosphoglycerate mutase 1)
- PKP3 (plakophilin 3)
- PLS1 (plastin 1)
- PMM2 (phosphomannomutase 2)
- PNLIPRP2 (pancreatic lipase related protein 2 (gene/pseudogene))
- POLD4 (DNA polymerase delta 4, accessory subunit)
- PPFIBP1 (PPFIB scaffold protein 1)
- PPFIBP2 (PPFIB scaffold protein 2)
- PROS1 (protein S)
- PTGDR (prostaglandin D2 receptor)
- PTK2B (protein tyrosine kinase 2 beta)
- RTN3 (reticulon 3)
- SMC1A (structural maintenance of chromosomes 1A)
- STK10 (serine/threonine kinase 10)
- TANC2 (tetratricopeptide repeat, ankyrin repeat and coiled-coil containing 2)
- TBC1D1 (TBC1 domain family member 1)
- TJP1 (tight junction protein 1)
- ZWINT (ZW10 interacting kinetochore protein)

Down-regulated or lower (80):
- ADAP1 (ArfGAP with dual PH domains 1)
- BDH2 (3-hydroxybutyrate dehydrogenase 2)
- ITGB5 (integrin subunit beta 5)
- ANKHD1 (ankyrin repeat and KH domain containing 1)
- ZC2HC1C (zinc finger C2HC-type containing 1C)
- FXYD5 (FXYD domain containing ion transport regulator 5)
- FERMT2 (FERM domain containing kindlin 2)
- CDKL5 (cyclin dependent kinase like 5)
- FRAT2 (FRAT regulator of Wnt signaling pathway 2)
- APAF1 (apoptotic peptidase activating factor 1)
- DRAM1 (DNA damage regulated autophagy modulator 1)
- NENF (neudesin neurotrophic factor)
- ARHGEF2 (Rho/Rac guanine nucleotide exchange factor 2)
- NRAS (NRAS proto-oncogene, GTPase)
- PLEKHH3 (pleckstrin homology, MyTH4 and FERM domain containing H3)
- YRDC (yrdC N6-threonylcarbamoyltransferase domain containing)
- AP3D1 (adaptor related protein complex 3 subunit delta 1)
- HADHA (hydroxyacyl-CoA dehydrogenase trifunctional multienzyme complex subunit alpha)
- LSR (lipolysis stimulated lipoprotein receptor)
- TIMM17B (translocase of inner mitochondrial membrane 17B)
- ACTR5 (actin related protein 5)
- CD47 (CD47 molecule)
- FAM149B1 (family with sequence similarity 149 member B1)
- ALAD (aminolevulinate dehydratase)
- C14orf93 (chromosome 14 open reading frame 93)
- FGF18 (fibroblast growth factor 18)
- OXCT1 (3-oxoacid CoA-transferase 1)
- CCL18 (C-C motif chemokine ligand 18)
- GFI1B (growth factor independent 1B transcriptional repressor)
- CNIH1 (cornichon family member 1)
- HAMP (hepcidin antimicrobial peptide)
- GMNN (geminin DNA replication inhibitor)
- CHD9 (chromodomain helicase DNA binding protein 9)
- OGT (O-linked N-acetylglucosamine (GlcNAc) transferase)
- MYL9 (myosin light chain 9)
- EED (embryonic ectoderm development)
- DUSP3 (dual specificity phosphatase 3)
- PSME2 (proteasome activator subunit 2)
- H2AC8 (H2A clustered histone 8)
- ANKLE2 (ankyrin repeat and LEM domain containing 2)
- ADAM5 (ADAM metallopeptidase domain 5 (pseudogene))
- CES3 (carboxylesterase 3)
- AQP9 (aquaporin 9)
- FXYD3 (FXYD domain containing ion transport regulator 3)
- GDF2 (growth differentiation factor 2)
- BCL6 (BCL6 transcription repressor)
- CD86 (CD86 molecule)
- HROB (homologous recombination factor with OB-fold)
- CIB2 (calcium and integrin binding family member 2)
- ELMO1 (engulfment and cell motility 1)
- ATP2B1 (ATPase plasma membrane Ca2+ transporting 1)
- GMIP (GEM interacting protein)
- DAXX (death domain associated protein)
- DEGS1 (delta 4-desaturase, sphingolipid 1)
- AMH (anti-Mullerian hormone)
- RECK (reversion inducing cysteine rich protein with kazal motifs)
- BCAT1 (branched chain amino acid transaminase 1)
- FBXW4P1 (F-box and WD repeat domain containing 4 pseudogene 1)
- ACTB (actin beta)
- ASB1 (ankyrin repeat and SOCS box containing 1)
- LAGE3 (L antigen family member 3)
- CCPG1 (cell cycle progression 1)
- STAT5B (signal transducer and activator of transcription 5B)
- CYP2C9 (cytochrome P450 family 2 subfamily C member 9)
- AURKA (aurora kinase A)
- CCL22 (C-C motif chemokine ligand 22)
- ATP5MG (ATP synthase membrane subunit g)
- KRTAP9-9 (keratin associated protein 9-9)
- RALA (RAS like proto-oncogene A)
- ANKRD36BP2 (ankyrin repeat domain 36B pseudogene 2)
- ELAVL4 (ELAV like RNA binding protein 4)
- BHMT2 (betaine--homocysteine S-methyltransferase 2)
- ARSB (arylsulfatase B)
- POLG2 (DNA polymerase gamma 2, accessory subunit)
- EEF1G (eukaryotic translation elongation factor 1 gamma)
- H2BC5 (H2B clustered histone 5)
- RPN1 (ribophorin I)
- GPX7 (glutathione peroxidase 7)
- RB1 (RB transcriptional corepressor 1)
- ZNF862 (zinc finger protein 862)

Gene list: CPC006 HT29 24H-tgx-115-160.0
